Organism: Homo sapiens
Source: Harmonizome dataset CM4AI KOLF21J CRISPRi Gene Perturbation Atlas
Set type: gene perturbation
Association: gene-gene perturbation associations by differential expression of gene A following perturbation of gene B
Measurement: gene expression by RNA-seq

Increased expression (215):
EBF3, APOD, CHADL, ACSL5, C10orf105, B3GNT3, ZEB2, CFP, SCGB1A1, RGPD3, BSND, SLC12A3, NDRG1, CHRM4, ERAP2, TSPAN19, GPR150, TMEM176A, PCDHGA4, IL22RA2, IL5RA, LRG1, OLFM4, OLIG2, WT1,
EPB42, PCDHB6, MAGEA6, TBX15, CCR6, TOMM20L, SPRR1B, TUBB8, METTL21C, CYP4A22, ABCA6, ITIH1, ACY3, GALR2, RNF135, TSHZ1, BMP3, ACOT12, SPINK13, TDRD9, TNFRSF9, OTUD6A, SPAG8, GPR26, ADH1A,
EBI3, SDR9C7, IFIT1B, SPMAP1, SELL, CLEC6A, CSAG2, NDP, ZNF683, TAS1R1, GBP2, TMEM275, FAM237A, H3-7, ACP4, DNAAF6, H2BW2, H2AC1, BNIP5, AJM1, C7, C1orf162, SLC22A16, CFHR3, FAM90A26,
PDE6H, MYO7B, IYD, GPR55, SCN2B, TBX20, CYP26C1, OR11A1, OR2AT4, TMEM233, C10orf67, FCGR2B, PTGDR2, OAS2, OR2A1, ERLN, ABRA, MUCL1, AKR1B10, NLRP14, A3GALT2, TBXA2R, PMP2, ESAM, SLFN12L,
LY96, PRR15L, PRRX1, TECRL, ITGB3, SLC17A8, TG, ZNF703, CST7, CTAGE15, RANBP3L, C16orf78, SULT2A1, KLHL41, CCDC185, SLC22A24, SMIM23, KLHL6, CATIP, UBQLNL, EHF, GPR12, TBX1, CERKL, APOL1,
OR51I2, RGS8, TGM4, NEUROD4, MSMP, CACNG3, CHRDL2, TAS2R41, IL33, SERPINB10, SLCO1C1, AMPD1, DRC7, GOLGA8T, LY6G6C, DMRT1, CGA, LHX9, DLX3, ZNF319, FOXP2, TNS2, EPHA10, PNLIPRP2, MDN1,
SLC35A1, NOS3, BRD1, RAG1, MINK1, MATCAP2, GTF3C2, SACM1L, TINF2, EPB41L3, CRY1, SLC25A36, NUB1, CDR2, SLC9B1, DNMT3B, ALMS1, PCDHGC3, CDYL2, SLC7A14, MTA2, ATG5, TAF6L, MSX1, LRRC34,
RNF227, DBP, PPT1, SNX16, MINDY3, DSC2, C1QTNF7, SLC22A9, SIM1, ZSCAN22, NR4A2, KLF4, CHAD, SLC2A9, VXN, IGSF9B, TTPAL, ZNF154, PSD2, ANAPC7, PTN, PPEF1, BANK1, CAVIN4, CHRM3,
ZSWIM9, RMND1, RAB8B, KDM7A, LIG4, B3GNT2, CCDC88C, METTL17, MUTYH, DRC10, PPP1R37, CCDC60, TRPV4, PARP4, C1orf210

Decreased expression (83):
SLC14A2, KCNJ10, CAMK1G, SPMIP10, SLC5A9, SRL, KRTAP5-11, TMEM150B, SP100, SIGLEC7, LGI1, A1CF, IRX1, AKR7L, APLN, DDX28, TMED6, GABRR3, TRHR, THSD8, H4C12, ANKRD53, CFAP141, IGIP, LHFPL6,
MCHR1, PIRT, UPK3A, TEKT2, CHRNA3, RSPH9, GPX8, SHISAL2A, P3H4, TRNP1, WDR35, ID2, ACP1, NPM3, TMEM229B, KATNAL2, RUNDC3B, MPC1, ACTN2, ZFAND2A, ZFP69B, TTLL10, DNAH2, LMO2, C1orf167,
ARRDC2, LRRC66, SUMO1, CCDC192, SNX7, CYP2C19, ABCC9, PREP, MEA1, FGGY, ZMAT5, RPS5, DSC3, ZNF730, APELA, TMEM45A, KIFC3, OR52N2, AANAT, FLT4, PCDH9, C2orf69, PTGES3, GLT8D2, DLC1,
RAC1, DDRGK1, GTF3C1, TUSC3, PRKCD, CCR5AS, TCHP, AFF2

Set: ZNF596
zinc finger protein 596.  (NCBI Entrez Gene Database, 169270)
